Gene list: CPC006 HCT116 6H-hli 373-10.0
Species: Homo sapiens
Database: Enrichr library LINCS L1000 Chem Pert
Set type: genes differentially expressed after treatment with a drug or compound
Resource: https://clue.io/

Up-regulated or higher (79):
- IL16 (interleukin 16)
- LOC100170939
- CDC14B (cell division cycle 14B)
- RADX (RPA1 related single stranded DNA binding protein, X-linked)
- HTR3A (5-hydroxytryptamine receptor 3A)
- ZSCAN2 (zinc finger and SCAN domain containing 2)
- CCND2 (cyclin D2)
- APMAP (adipocyte plasma membrane associated protein)
- COCH (cochlin)
- PPID (peptidylprolyl isomerase D)
- ZSCAN5A (zinc finger and SCAN domain containing 5A)
- PRAMEF11 (PRAME family member 11)
- CCL4 (C-C motif chemokine ligand 4)
- HLA-DRA (major histocompatibility complex, class II, DR alpha)
- P2RY14 (purinergic receptor P2Y14)
- RBCK1 (RANBP2-type and C3HC4-type zinc finger containing 1)
- P2RY2 (purinergic receptor P2Y2)
- PPP2R5D (protein phosphatase 2 regulatory subunit B'delta)
- MAPRE3 (microtubule associated protein RP/EB family member 3)
- AGER (advanced glycosylation end-product specific receptor)
- ANK3 (ankyrin 3)
- MTMR7 (myotubularin related protein 7)
- ZNF512B (zinc finger protein 512B)
- ZSWIM1 (zinc finger SWIM-type containing 1)
- CACNB2 (calcium voltage-gated channel auxiliary subunit beta 2)
- BCL6 (BCL6 transcription repressor)
- PTPN13 (protein tyrosine phosphatase non-receptor type 13)
- NKAPD1 (NKAP domain containing 1)
- LPCAT4 (lysophosphatidylcholine acyltransferase 4)
- SCYL3 (SCY1 like pseudokinase 3)
- ZWINT (ZW10 interacting kinetochore protein)
- MAP2K2 (mitogen-activated protein kinase kinase 2)
- ZWILCH (zwilch kinetochore protein)
- TM4SF1 (transmembrane 4 L six family member 1)
- KCND3 (potassium voltage-gated channel subfamily D member 3)
- DYNC1LI2 (dynein cytoplasmic 1 light intermediate chain 2)
- TBC1D1 (TBC1 domain family member 1)
- HNRNPA3 (heterogeneous nuclear ribonucleoprotein A3)
- SHTN1 (shootin 1)
- ABCE1 (ATP binding cassette subfamily E member 1)
- HTR5A (5-hydroxytryptamine receptor 5A)
- GJB3 (gap junction protein beta 3)
- KLK13 (kallikrein related peptidase 13)
- HSPA1L (heat shock protein family A (Hsp70) member 1 like)
- TMEM106C (transmembrane protein 106C)
- NRXN2 (neurexin 2)
- EPS15 (epidermal growth factor receptor pathway substrate 15)
- DPT (dermatopontin)
- HAX1 (HCLS1 associated protein X-1)
- NSUN6 (NOP2/Sun RNA methyltransferase 6)
- NCR3 (natural cytotoxicity triggering receptor 3)
- ADRA1A (adrenoceptor alpha 1A)
- ULK2 (unc-51 like autophagy activating kinase 2)
- TCF12 (transcription factor 12)
- ZXDC (ZXD family zinc finger C)
- ADM (adrenomedullin)
- GNG5 (G protein subunit gamma 5)
- GM2A (ganglioside GM2 activator)
- ATP2A3 (ATPase sarcoplasmic/endoplasmic reticulum Ca2+ transporting 3)
- ADCY9 (adenylate cyclase 9)
- DRD1 (dopamine receptor D1)
- DOCK9 (dedicator of cytokinesis 9)
- PPIB (peptidylprolyl isomerase B)
- HBB (hemoglobin subunit beta)
- ITGA7 (integrin subunit alpha 7)
- NBR1 (NBR1 autophagy cargo receptor)
- KLHL27 (kelch like family member 27)
- RPAP1 (RNA polymerase II associated protein 1)
- RIPOR1 (RHO family interacting cell polarization regulator 1)
- COX7C (cytochrome c oxidase subunit 7C)
- ALG8 (ALG8 alpha-1,3-glucosyltransferase)
- IER3IP1 (immediate early response 3 interacting protein 1)
- ZSCAN18 (zinc finger and SCAN domain containing 18)
- BBIP1 (BBSome interacting protein 1)
- NOC2L (NOC2 like nucleolar associated transcriptional repressor)
- FAM234B (family with sequence similarity 234 member B)
- IDH3A (isocitrate dehydrogenase (NAD(+)) 3 catalytic subunit alpha)
- CNPY2 (canopy FGF signaling regulator 2)
- PDE4DIP (phosphodiesterase 4D interacting protein)

Down-regulated or lower (154):
ANO1, AMDHD2, SOX11, GLP2R, LIPA, CTRL, ZNF586, PAPPA2, HNRNPAB, CCND3, GMPPA, CD84, APOO, REEP5, WASHC3, ANXA5, SFN, DOC2B, FLNB, ZNF839, CDKN1C, JMJD6, CCN2, SLC3A2, GNPDA1,
ANXA11, NNT, PSME2, SH3BP5, RHOV, C3, PPAT, CHIC2, CA4, AKR1B1, PHGDH, SLC52A1, ARIH2, GOSR1, KPNA6, AUH, PLSCR3, ARPC2, BCKDHB, CREBL2, KAT6A, LHX1, ANKRA2, CYBB, RPL18,
ACTL7A, FAAP100, IGHM, HDAC6, ICAM1, MYRF, FUS, APOE, IPO9, UTP25, ATXN7L1, EED, FMO2, NREP, CTF1, ARHGAP28, CARMIL1, FKBP4, SESN1, YJU2, HS3ST1, ATP6V1C1, EDNRB, HEMK1, EML3,
ADAM23, KIF14, CA12, SGCB, HSP90B1, AADAC, CD86, ALPK3, ABCD2, DICER1, AMACR, AP3S2, FTCD, COL9A2, JADE2, CASP6, HSPH1, CLEC16A, CTSD, BHLHE40, FNBP1, TCF3, RFX5, BTC, ARHGAP44,
ESS2, PAX8, KLHL21, ANO2, COL4A3, GPR65, HFE, PSMD2, PKLR, CHRNA5, CASP3, STAT5B, ANAPC13, CCR9, CEP83, DNAJA3, GRIN2C, HSPA13, HEG1, JPT2, FBXL6, DMAC2L, SLC25A14, GJB1, FOXC2,
FUBP3, BSPRY, ARID5B, GGA3, ANGPTL2, CHRNG, AOC4P, AQP1, SMNDC1, EGFR, FAM149B1, CENPC, TCERG1, ELF5, ALX3, ZNF862, CYP27B1, DAP, CD8A, ABCA5, ANKRD10, ATP2B4, HOXD10, CCNL1, FOXG1,
RFC2, GRB10, CYLD, ACP1
